GSK1059615_SW 1088
Homo sapiens, Harmonizome dataset Tahoe Therapeutics Tahoe 100M Perturbation Atlas

GSK1059615 perturbation in SW 1088 cell line (Tahoe Therapeutics)

Set type: drug perturbation
Association: gene-drug perturbation associations by differential expression of gene following drug perturbation
Measurement: gene expression by RNA-seq

Increased expression (100):
- CEMIP (cell migration inducing hyaluronidase 1)
- KYNU (kynureninase)
- ITGA2 (integrin subunit alpha 2)
- SOD2 (superoxide dismutase 2)
- ELL2 (elongation factor for RNA polymerase II 2)
- FNIP1 (folliculin interacting protein 1)
- MATR3 (matrin 3)
- FTH1 (ferritin heavy chain 1)
- AKAP9 (A-kinase anchoring protein 9)
- NAMPT (nicotinamide phosphoribosyltransferase)
- FNDC3B (fibronectin type III domain containing 3B)
- RND3 (Rho family GTPase 3)
- GOLGB1 (golgin B1)
- VEGFC (vascular endothelial growth factor C)
- DPYD (dihydropyrimidine dehydrogenase)
- WNT5A (Wnt family member 5A)
- ANXA5 (annexin A5)
- CDK13 (cyclin dependent kinase 13)
- NR3C1 (nuclear receptor subfamily 3 group C member 1)
- UBE2H (ubiquitin conjugating enzyme E2 H)
- PHLDA1 (pleckstrin homology like domain family A member 1)
- CD44 (CD44 molecule (IN blood group))
- HSP90AA1 (heat shock protein 90 alpha family class A member 1)
- EXOC4 (exocyst complex component 4)
- PTPN12 (protein tyrosine phosphatase non-receptor type 12)
- PRKRIP1 (PRKR interacting protein 1)
- RALA (RAS like proto-oncogene A)
- SEC31A (SEC31 homolog A, COPII component)
- PIK3R3 (phosphoinositide-3-kinase regulatory subunit 3)
- PMEPA1 (prostate transmembrane protein, androgen induced 1)
- ZCCHC7 (zinc finger CCHC-type containing 7)
- SIPA1L1 (signal induced proliferation associated 1 like 1)
- ACTN1 (actinin alpha 1)
- AGO3 (argonaute RISC catalytic component 3)
- UBC (ubiquitin C)
- HNRNPA2B1 (heterogeneous nuclear ribonucleoprotein A2/B1)
- IGF2BP3 (insulin like growth factor 2 mRNA binding protein 3)
- VEGFA (vascular endothelial growth factor A)
- USP34 (ubiquitin specific peptidase 34)
- LRRFIP1 (LRR binding FLII interacting protein 1)
- RERE (arginine-glutamic acid dipeptide repeats)
- SEM1 (SEM1 26S proteasome subunit)
- SLC7A11 (solute carrier family 7 member 11)
- ANKRD17 (ankyrin repeat domain 17)
- GNB1 (G protein subunit beta 1)
- ARB2A (ARB2 cotranscriptional regulator A)
- TFG (trafficking from ER to golgi regulator)
- RBM39 (RNA binding motif protein 39)
- ITPR1 (inositol 1,4,5-trisphosphate receptor type 1)
- MAML2 (mastermind like transcriptional coactivator 2)
- RNF216 (ring finger protein 216)
- COL7A1 (collagen type VII alpha 1 chain)
- MKLN1 (muskelin 1)
- TPST1 (tyrosylprotein sulfotransferase 1)
- ERC2 (ELKS/RAB6-interacting/CAST family member 2)
- P4HB (prolyl 4-hydroxylase subunit beta)
- TNS3 (tensin 3)
- EEF1A1 (eukaryotic translation elongation factor 1 alpha 1)
- HIVEP2 (HIVEP zinc finger 2)
- KLC1 (kinesin light chain 1)
- BBS9 (Bardet-Biedl syndrome 9)
- FTO (FTO alpha-ketoglutarate dependent dioxygenase)
- ESYT2 (extended synaptotagmin 2)
- SDC4 (syndecan 4)
- IGFBP7 (insulin like growth factor binding protein 7)
- CCNG2 (cyclin G2)
- RNF24 (ring finger protein 24)
- BDP1 (BDP1 general transcription factor IIIB subunit)
- ABCA1 (ATP binding cassette subfamily A member 1)
- DSCAM (DS cell adhesion molecule)
- GBE1 (1,4-alpha-glucan branching enzyme 1)
- SUCO (SUN domain containing ossification factor)
- ARID5B (AT-rich interaction domain 5B)
- CALR (calreticulin)
- SEC24A (SEC24 homolog A, COPII component)
- NFKBIZ (NFKB inhibitor zeta)
- ZBTB20 (zinc finger and BTB domain containing 20)
- GOLGA4 (golgin A4)
- DNAJC5 (DnaJ heat shock protein family (Hsp40) member C5)
- TMEM14B (transmembrane protein 14B)
- MMAB (metabolism of cobalamin associated B)
- AVL9 (AVL9 cell migration associated)
- RNF145 (ring finger protein 145)
- FMNL2 (formin like 2)
- CNOT1 (CCR4-NOT transcription complex subunit 1)
- KAZN (kazrin, periplakin interacting protein)
- LIMS1 (LIM zinc finger domain containing 1)
- RALGAPA2 (Ral GTPase activating protein catalytic subunit alpha 2)
- HERC4 (HECT and RLD domain containing E3 ubiquitin protein ligase 4)
- SRRM2 (serine/arginine repetitive matrix 2)
- MYO10 (myosin X)
- CPEB4 (cytoplasmic polyadenylation element binding protein 4)
- COPA (coat protein complex I subunit alpha)
- HYCC1 (hyccin PI4KA lipid kinase complex subunit 1)
- CTNNA1 (catenin alpha 1)
- WWOX (WW domain containing oxidoreductase)
- NAV1 (neuron navigator 1)
- IPO7 (importin 7)
- PSD3 (pleckstrin and Sec7 domain containing 3)
- LAMB1 (laminin subunit beta 1)

Decreased expression (100):
COL6A3, FN1, COL1A1, LOX, SPARC, MT2A, COL1A2, TIMP3, TMSB10, NDRG1, IGFBP3, CDK6, HLA-A, VIM, RPS3, CADM1, HLA-B, CXCL8, PGK1, COL3A1, PRSS23, ENO2, GNAS, DLG1, HLA-C,
ACTG1, COL6A1, SCARB2, MMP14, CA12, EDIL3, PUM2, ANKRD28, PLCB4, MEF2A, CDH13, PDIA3, SERPINE1, CTSB, COL5A2, RASAL2, TFPI, FTL, LSAMP, ARL6IP1, RPL9, REV3L, CALM1, TPT1, LMAN1,
SLC25A37, RPL37A, ITGA5, LOXL2, TENT5A, DKK3, KLHL5, DSTN, CTSD, RPS27A, SEC24D, DTNA, CSMD2, DDX17, DDX5, SSR1, LUC7L3, CALU, PTN, TIMP2, ZMIZ1, RREB1, UBE2E2, RBM25, FGFR1,
LDHA, RBMS3, WSB1, GLIS3, SSR3, TNNC1, P4HA2, IFI44, PFN1, ZFHX3, FKBP1A, GJA1, VCL, STK10, FRMD4A, TUBA1B, SPTBN1, SYT1, TENM3, TM9SF3, RPS8, MRPS6, CD99, KCNE4, PTBP3
